# SCH 530348

Organism: Homo sapiens
Source: Enrichr library Proteomics Drug Atlas 2023
Set type: proteins whose abundance changes after treatment with a compound
Resource: https://www.nature.com/articles/s41587-022-01539-0

Up-regulated or higher (148):
- RTN4R (reticulon 4 receptor)
- PEG10 (paternally expressed 10)
- APOB (apolipoprotein B)
- DBI (diazepam binding inhibitor, acyl-CoA binding protein)
- SC5D (sterol-C5-desaturase)
- SQSTM1 (sequestosome 1)
- TNFRSF21 (TNF receptor superfamily member 21)
- ADGRG1 (adhesion G protein-coupled receptor G1)
- LRP10 (LDL receptor related protein 10)
- PFKFB4 (6-phosphofructo-2-kinase/fructose-2,6-biphosphatase 4)
- IFIT3 (interferon induced protein with tetratricopeptide repeats 3)
- MMAB (metabolism of cobalamin associated B)
- MCL1 (MCL1 apoptosis regulator, BCL2 family member)
- HMGCS1 (3-hydroxy-3-methylglutaryl-CoA synthase 1)
- PITX2 (paired like homeodomain 2)
- PLEKHH2 (pleckstrin homology, MyTH4 and FERM domain containing H2)
- DPH6 (diphthamine biosynthesis 6)
- NEU1 (neuraminidase 1)
- RNF149 (ring finger protein 149)
- HACE1 (HECT domain and ankyrin repeat containing E3 ubiquitin protein ligase 1)
- PDCD4 (programmed cell death 4)
- CALCOCO2 (calcium binding and coiled-coil domain 2)
- STK36 (serine/threonine kinase 36)
- SLC25A1 (solute carrier family 25 member 1)
- MPV17L2 (MPV17 mitochondrial inner membrane protein like 2)
- SLC43A2 (solute carrier family 43 member 2)
- KCNN4 (potassium calcium-activated channel subfamily N member 4)
- APOE (apolipoprotein E)
- LSS (lanosterol synthase)
- ELOVL6 (ELOVL fatty acid elongase 6)
- SLC20A1 (solute carrier family 20 member 1)
- DNAJB5 (DnaJ heat shock protein family (Hsp40) member B5)
- TNFRSF10B (TNF receptor superfamily member 10b)
- HSD17B7 (hydroxysteroid 17-beta dehydrogenase 7)
- TM7SF2 (transmembrane 7 superfamily member 2)
- RNF130 (ring finger protein 130)
- DHCR24 (24-dehydrocholesterol reductase)
- SP100 (SP100 nuclear body protein)
- ADCY10 (adenylate cyclase 10)
- TMUB2 (transmembrane and ubiquitin like domain containing 2)
- PBXIP1 (PBX homeobox interacting protein 1)
- NPC1 (NPC intracellular cholesterol transporter 1)
- TNFRSF10D (TNF receptor superfamily member 10d)
- MSMO1 (methylsterol monooxygenase 1)
- IFITM3 (interferon induced transmembrane protein 3)
- AHR (aryl hydrocarbon receptor)
- JAK1 (Janus kinase 1)
- SLC5A3 (solute carrier family 5 member 3)
- ITM2B (integral membrane protein 2B)
- DHCR7 (7-dehydrocholesterol reductase)
- ACAT2 (acetyl-CoA acetyltransferase 2)
- COL13A1 (collagen type XIII alpha 1 chain)
- TMEM41B (transmembrane protein 41B)
- FDFT1 (farnesyl-diphosphate farnesyltransferase 1)
- MLXIPL (MLX interacting protein like)
- GINM1 (glycosylated integral membrane protein 1)
- KMT2B (lysine methyltransferase 2B)
- NCOA4 (nuclear receptor coactivator 4)
- UGCG (UDP-glucose ceramide glucosyltransferase)
- S100A14 (S100 calcium binding protein A14)
- FASN (fatty acid synthase)
- PCDH1 (protocadherin 1)
- MVD (mevalonate diphosphate decarboxylase)
- PTPRS (protein tyrosine phosphatase receptor type S)
- SERPINI1 (serpin family I member 1)
- SERINC1 (serine incorporator 1)
- MSRB2 (methionine sulfoxide reductase B2)
- USP43 (ubiquitin specific peptidase 43)
- LIPA (lipase A, lysosomal acid type)
- TRIM2 (tripartite motif containing 2)
- DPP8 (dipeptidyl peptidase 8)
- DPP4 (dipeptidyl peptidase 4)
- JAK3 (Janus kinase 3)
- LMOD1 (leiomodin 1)
- FAM241B (family with sequence similarity 241 member B)
- SLC49A4 (solute carrier family 49 member 4)
- MKS1 (MKS transition zone complex subunit 1)
- ZNF320 (zinc finger protein 320)
- IFNGR1 (interferon gamma receptor 1)
- CACNB3 (calcium voltage-gated channel auxiliary subunit beta 3)
- PFKFB1 (6-phosphofructo-2-kinase/fructose-2,6-biphosphatase 1)
- MAP1LC3B2 (microtubule associated protein 1 light chain 3 beta 2)
- CYP24A1 (cytochrome P450 family 24 subfamily A member 1)
- GJC1 (gap junction protein gamma 1)
- PTPRD (protein tyrosine phosphatase receptor type D)
- SNX19 (sorting nexin 19)
- RNF19A (ring finger protein 19A, RBR E3 ubiquitin protein ligase)
- FADS1 (fatty acid desaturase 1)
- HMGCR (3-hydroxy-3-methylglutaryl-CoA reductase)
- SREBF2 (sterol regulatory element binding transcription factor 2)
- ITM2C (integral membrane protein 2C)
- CMC1 (C-X9-C motif containing 1)
- TAX1BP1 (Tax1 binding protein 1)
- CAVIN2 (caveolae associated protein 2)
- GRN (granulin precursor)
- LRFN1 (leucine rich repeat and fibronectin type III domain containing 1)
- OAF (out at first homolog)
- COL6A1 (collagen type VI alpha 1 chain)
- FGFR1 (fibroblast growth factor receptor 1)
- PRELID3B (PRELI domain containing 3B)
- MVK (mevalonate kinase)
- DCAF5 (DDB1 and CUL4 associated factor 5)
- OSMR (oncostatin M receptor)
- ELF3 (E74 like ETS transcription factor 3)
- KLHL23 (kelch like family member 23)
- SLFN5 (schlafen family member 5)
- DPY30 (dpy-30 histone methyltransferase complex regulatory subunit)
- PLCB4 (phospholipase C beta 4)
- NDFIP2 (Nedd4 family interacting protein 2)
- IL10RB (interleukin 10 receptor subunit beta)
- NBR1 (NBR1 autophagy cargo receptor)
- TTYH2 (tweety family member 2)
- IDH1 (isocitrate dehydrogenase (NADP(+)) 1)
- SCNN1A (sodium channel epithelial 1 subunit alpha)
- GNE (glucosamine (UDP-N-acetyl)-2-epimerase/N-acetylmannosamine kinase)
- FDPS (farnesyl diphosphate synthase)
- ABHD3 (abhydrolase domain containing 3, phospholipase)
- LPIN1 (lipin 1)
- SDCBP (syndecan binding protein)
- LDLR (low density lipoprotein receptor)
- NSDHL (NAD(P) dependent 3-beta-hydroxysteroid dehydrogenase NSDHL)
- B4GALT5 (beta-1,4-galactosyltransferase 5)
- PCDHGA10 (protocadherin gamma subfamily A, 10)
- ADIPOR1 (adiponectin receptor 1)
- CCDC18 (coiled-coil domain containing 18)
- DNASE2 (deoxyribonuclease 2, lysosomal)
- PIP4P1 (phosphatidylinositol-4,5-bisphosphate 4-phosphatase 1)
- HSH2D (hematopoietic SH2 domain containing)
- SQLE (squalene epoxidase)
- ACSS2 (acyl-CoA synthetase short chain family member 2)
- ERG28 (ergosterol biosynthesis 28 homolog)
- ACVR2A (activin A receptor type 2A)
- IDI1 (isopentenyl-diphosphate delta isomerase 1)
- RNF145 (ring finger protein 145)
- GLG1 (golgi glycoprotein 1)
- MYRF (myelin regulatory factor)
- TMEM59 (transmembrane protein 59)
- SCD (stearoyl-CoA desaturase)
- ACTBL2 (actin beta like 2)
- ITGB8 (integrin subunit beta 8)
- TJP3 (tight junction protein 3)
- OTX1 (orthodenticle homeobox 1)
- TACSTD2 (tumor associated calcium signal transducer 2)
- HIVEP1 (HIVEP zinc finger 1)
- CYP51A1 (cytochrome P450 family 51 subfamily A member 1)
- LRP8 (LDL receptor related protein 8)
- SASH1 (SAM and SH3 domain containing 1)
- ALDOC (aldolase, fructose-bisphosphate C)

Down-regulated or lower (146):
- ABHD5 (abhydrolase domain containing 5, lysophosphatidic acid acyltransferase)
- ADM (adrenomedullin)
- AEN (apoptosis enhancing nuclease)
- AGAP2 (ArfGAP with GTPase domain, ankyrin repeat and PH domain 2)
- ALDH1A3 (aldehyde dehydrogenase 1 family member A3)
- ANKRD13D (ankyrin repeat domain 13D)
- ANLN (anillin, actin binding protein)
- APOBEC3G (apolipoprotein B mRNA editing enzyme catalytic subunit 3G)
- ARHGAP19 (Rho GTPase activating protein 19)
- ARHGAP42 (Rho GTPase activating protein 42)
- ATL1 (atlastin GTPase 1)
- ATP6V0A1 (ATPase H+ transporting V0 subunit a1)
- AURKA (aurora kinase A)
- BAD (BCL2 associated agonist of cell death)
- BCDIN3D (BCDIN3 domain containing RNA methyltransferase)
- BIRC5 (baculoviral IAP repeat containing 5)
- BRD10 (bromodomain containing 10)
- BUB1 (BUB1 mitotic checkpoint serine/threonine kinase)
- CCNA2 (cyclin A2)
- CCNB1 (cyclin B1)
- CCNB2 (cyclin B2)
- CDC20 (cell division cycle 20)
- CDC6 (cell division cycle 6)
- CDCA2 (cell division cycle associated 2)
- CDCA8 (cell division cycle associated 8)
- CDK6 (cyclin dependent kinase 6)
- CDKN3 (cyclin dependent kinase inhibitor 3)
- CECR2 (CECR2 histone acetyl-lysine reader)
- CENPE (centromere protein E)
- CLASP1 (cytoplasmic linker associated protein 1)
- CLK1 (CDC like kinase 1)
- CLSPN (claspin)
- COA4 (cytochrome c oxidase assembly factor 4 homolog)
- CPA4 (carboxypeptidase A4)
- CTNNAL1 (catenin alpha like 1)
- DALRD3 (DALR anticodon binding domain containing 3)
- DESI2 (desumoylating isopeptidase 2)
- DIPK1B (divergent protein kinase domain 1B)
- DNAAF3 (dynein axonemal assembly factor 3)
- DXO (decapping exoribonuclease)
- E2F7 (E2F transcription factor 7)
- E2F8 (E2F transcription factor 8)
- ECT2 (epithelial cell transforming 2)
- EGR1 (early growth response 1)
- EHF (ETS homologous factor)
- EIF3C (eukaryotic translation initiation factor 3 subunit C)
- FBXO31 (F-box protein 31)
- FKBPL (FKBP prolyl isomerase like)
- FUNDC1 (FUN14 domain containing 1)
- GALNT5 (polypeptide N-acetylgalactosaminyltransferase 5)
- GGACT (gamma-glutamylamine cyclotransferase)
- GHITM (growth hormone inducible transmembrane protein)
- GMNN (geminin DNA replication inhibitor)
- GOLGA4 (golgin A4)
- HHEX (hematopoietically expressed homeobox)
- HSPA8 (heat shock protein family A (Hsp70) member 8)
- ICOSLG (inducible T cell costimulator ligand)
- INCENP (inner centromere protein)
- IQCJ-SCHIP1 (IQCJ-SCHIP1 readthrough)
- IRAK2 (interleukin 1 receptor associated kinase 2)
- IRS2 (insulin receptor substrate 2)
- ITGB1BP1 (integrin subunit beta 1 binding protein 1)
- JUN (Jun proto-oncogene, AP-1 transcription factor subunit)
- KALRN (kalirin RhoGEF kinase)
- KIF18B (kinesin family member 18B)
- KIF20A (kinesin family member 20A)
- KIF22 (kinesin family member 22)
- KIF26A (kinesin family member 26A)
- KLF4 (KLF transcription factor 4)
- KLHL21 (kelch like family member 21)
- KMT2E (lysine methyltransferase 2E (inactive))
- LPIN2 (lipin 2)
- LYST (lysosomal trafficking regulator)
- MAP3K5 (mitogen-activated protein kinase kinase kinase 5)
- MAPDA (N6-Methyl-AMP deaminase)
- MCPH1 (microcephalin 1)
- MSX1 (msh homeobox 1)
- MTRR (5-methyltetrahydrofolate-homocysteine methyltransferase reductase)
- MYC (MYC proto-oncogene, bHLH transcription factor)
- MYNN (myoneurin)
- MYO18B (myosin XVIIIB)
- NET1 (neuroepithelial cell transforming 1)
- NFE2L3 (NFE2 like bZIP transcription factor 3)
- NSUN3 (NOP2/Sun RNA methyltransferase 3)
- PAQR7 (progestin and adipoQ receptor family member 7)
- PCBD1 (pterin-4 alpha-carbinolamine dehydratase 1)
- PDK1 (pyruvate dehydrogenase kinase 1)
- PDSS1 (decaprenyl diphosphate synthase subunit 1)
- PHLDA3 (pleckstrin homology like domain family A member 3)
- PIP (prolactin induced protein)
- PKMYT1 (protein kinase, membrane associated tyrosine/threonine 1)
- PLD6 (phospholipase D family member 6)
- PLIN2 (perilipin 2)
- PLK1 (polo like kinase 1)
- PRMT2 (protein arginine methyltransferase 2)
- PROSER2 (proline and serine rich 2)
- PRR36 (proline rich 36)
- PTTG1 (PTTG1 regulator of sister chromatid separation, securin)
- RAD51 (RAD51 recombinase)
- RAP1B (RAP1B, member of RAS oncogene family)
- RBPJL (recombination signal binding protein for immunoglobulin kappa J region like)
- RLIM (ring finger protein, LIM domain interacting)
- RND3 (Rho family GTPase 3)
- RNPEPL1 (arginyl aminopeptidase like 1)
- RRM2 (ribonucleotide reductase regulatory subunit M2)
- RUBCN (rubicon autophagy regulator)
- RUNX2 (RUNX family transcription factor 2)
- SCAP (SREBF chaperone)
- SEMA7A (semaphorin 7A (JohnMiltonHagen blood group))
- SERPINE1 (serpin family E member 1)
- SGO2 (shugoshin 2)
- SH2B1 (SH2B adaptor protein 1)
- SHCBP1 (SHC binding and spindle associated 1)
- SIPA1L2 (signal induced proliferation associated 1 like 2)
- SOCS2 (suppressor of cytokine signaling 2)
- SP110 (SP110 nuclear body protein)
- SPATA2 (spermatogenesis associated 2)
- SPDL1 (spindle apparatus coiled-coil protein 1)
- SPTBN5 (spectrin beta, non-erythrocytic 5)
- STC2 (stanniocalcin 2)
- STK17A (serine/threonine kinase 17a)
- SUCLG2 (succinate-CoA ligase GDP-forming subunit beta)
- SYBU (syntabulin)
- SYDE1 (synapse defective Rho GTPase activating protein 1)
- SYK (spleen associated tyrosine kinase)
- TADA2A (transcriptional adaptor 2A)
- TESC (tescalcin)
- TMEM131L (transmembrane 131 like)
- TMEM168 (transmembrane protein 168)
- TMEM259 (transmembrane protein 259)
- TNS4 (tensin 4)
- TOP2A (DNA topoisomerase II alpha)
- TOR4A (torsin family 4 member A)
- TPX2 (TPX2 microtubule nucleation factor)
- TRMO (tRNA methyltransferase O)
- UBE2S (ubiquitin conjugating enzyme E2 S)
- WNT10B (Wnt family member 10B)
- ZFP36L1 (ZFP36 like 1 zinc finger CCCH-type)
- ZGRF1 (zinc finger GRF-type containing 1)
- ZNF304 (zinc finger protein 304)
- ZNF362 (zinc finger protein 362)
- ZNF503 (zinc finger protein 503)
- ZNF511 (zinc finger protein 511)
- ZNF544 (zinc finger protein 544)
- ZNF561 (zinc finger protein 561)
- ZRANB1 (zinc finger RANBP2-type containing 1)
